Organism: Homo sapiens
Source: Harmonizome dataset Carcinogenome Chemical Perturbation Carcinogenicity Signatures
Set type: small molecule perturbation
Association: gene-small molecule perturbation associations by differential expression of gene following small molecule perturbation
Measurement: gene expression by L1000 assay

Increased expression (13):
- RPL39L (ribosomal protein L39 like)
- SNAP25 (synaptosome associated protein 25)
- CDCA4 (cell division cycle associated 4)
- RAB31 (RAB31, member RAS oncogene family)
- CASP7 (caspase 7)
- MCUR1 (mitochondrial calcium uniporter regulator 1)
- GPATCH8 (G-patch domain containing 8)
- PACSIN3 (protein kinase C and casein kinase substrate in neurons 3)
- ATMIN (ATM interactor)
- CSTA (cystatin A)
- DPH2 (diphthamide biosynthesis 2)
- CTNNAL1 (catenin alpha like 1)
- TIMM17B (translocase of inner mitochondrial membrane 17B)

Decreased expression (8):
- NPDC1 (neural proliferation, differentiation and control 1)
- PMM2 (phosphomannomutase 2)
- ATP6V1D (ATPase H+ transporting V1 subunit D)
- MAPKAPK3 (MAPK activated protein kinase 3)
- HIF1A (hypoxia inducible factor 1 subunit alpha)
- BLNK (B cell linker)
- TRPS1 (transcriptional repressor GATA binding 1)
- MS4A1 (membrane spanning 4-domains A1)

Gene list: CRCGN016_MCF10A.TP53.M_24H:M24
dimetridazole 10.93 um perturbation at 24 h in MCF10A.TP53.M (Carcinogenome)
